# TRIM32

Organism: Homo sapiens
Source: CM4AI KOLF21J CRISPRi Gene Perturbation Atlas, Harmonizome

Up-regulated genes (226):
ABCG4, ABCG5, ABRA, ACKR5, ACSL5, ACSM2A, ACY3, AKR1C2, ANKRD40, ANKRD55, AOC1, APOA5, AREG, ASB12, ASPG, ATOH8, BANK1, BAZ2A, BCAP31, BEST3, C1orf146, C22orf31, CALCA, CALHM2, CAPSL,
CATSPERH, CCDC27, CCN5, CCNB3, CCPG1, CD28, CD5, CDH5, CDK3, CELF6, CFAP97D1, CGRRF1, CHDH, CKB, CLEC2A, CNR2, CNTN6, CPA2, CSPG4, CST7, CSTA, CXorf58, CYP4B1, DCST2, DDR1,
DES, DGAT2L6, DLGAP3, DMRTB1, DQX1, DRC11L, DSG3, ERVFRD-1, ETNPPL, ETV3L, EXOC3L1, EXOC3L4, EZHIP, FABP4, FAM228A, FAM229A, FBXO39, FMO2, FSHR, FYTTD1, GAS2L2, GBA3, GBP3, GHDC, GJB1,
GJD2, GOLGA8N, GUCY2D, H2BW1, H3-3A, H3C11, H3C3, HCRTR2, HMGCLL1, HPX, IFIT2, IL18R1, IL36G, INHA, IRGM, ITGAD, ITPR2, KCNE1, KCNJ9, KCNMB1, KCNV1, KLHL33, KLHL34, KLK14, KLK7,
KLLN, LCT, LITAFD, LOC112267897, LRRC27, LY6H, LYPD5, LYSMD4, MAGEB3, MED13, MID2, MPP4, MS4A4E, MUC20, MYT1L, NAIF1, NCKAP1L, NEU3, NEUROD2, NKX6-2, NMBR, NPC1L1, NR0B1, NUP107, ONECUT2,
OR1A1, OR2A25, OR2AT4, OR51I2, OR52E8, OR56A3, OR56B1, OSTN, P2RX7, PCDH12, PCDHA3, PDE1B, PDILT, PFN4, PGBDF, PGC, PLA2G12B, PNPLA1, POF1B, POU4F1, PRB1, PRDM6, PRR18, PRR20G, PRSS53,
PRSS55, PTGDR2, R3HDML, RASAL3, RASL10B, RFPL2, RHOXF2, RHPN2, RNASE6, RNF224, RPL21, RPL7, RXFP4, S100B, SAA2, SCN3A, SEMA3G, SEZ6L2, SFRP5, SFXN1, SHCBP1L, SHD, SLC11A1, SLC16A11, SLC26A5,
SLC30A4, SLC35G5, SLC39A4, SMIM31, SMIM35, SPATA9, SPATS1, SPO11, SPRED1, SSC4D, SSR2, STRA8, SUFU, SWI5, SYNE3, TAS2R50, TBC1D10C, TBC1D26, TBX20, TCAF2, TENT5B, TENT5D, TESMIN, TFDP1, TFR2,
THY1, TIGD3, TLDC2, TMEM132C, TMEM236, TMEM263, TMIGD2, TMPRSS11D, TMPRSS3, TNR, TPBGL, TREM2, TRPC5OS, TRPV5, TSFM, TTC16, TTC22, UBA7, UBE2V2, USP30, VILL, XK, XKR3, XKRX, ZC2HC1B,
ZNF699
